# SPPL2C

Organism: Homo sapiens
Source: Harmonizome dataset LINCS L1000 CMAP CRISPR Knockout Consensus Signatures
Set type: gene perturbation
Association: gene-gene associations by differential expression of gene A following perturbation of gene B
Measurement: gene expression by L1000 assay

signal peptide peptidase like 2C (NCBI Entrez Gene Database, 162540)

Increased expression (249):
CA2, PTK2, LGALS13, ARID4A, LYZ, TGFBR2, NES, CD40, PEG3, LGALS1, ANXA3, IFI44, HHEX, IFI44L, CPVL, SVIL, ARMCX2, BST2, TMSB15A, C7, DNAJA3, PLAT, XIC, MT1E, TM9SF3,
GPR65, MRPS16, ADI1, AKR7A2, MSLN, PRDX2, FHL1, IL6ST, MYBPC1, ALCAM, NPTX2, SELL, LSM5, SGK1, NR4A2, BEX3, PHLDA1, IFIT1, DHRS2, PDZD2, IFRD2, SFRP1, RGCC, ISG15, IARS2,
KLHL41, NELL1, LAPTM4B, BANK1, EVI2A, FCER1A, MYH2, NFATC3, NIBAN1, DES, GALNT6, NMU, IL32, CYBRD1, SAMHD1, GLIPR1, KLRB1, CPE, PLN, NID1, HERC5, FABP4, CSRP3, COQ2, NDFIP1,
WWTR1, CREM, MYOZ2, MB, TCF21, TNNI1, PDE4B, LCP1, GEMIN2, MYOT, CAV2, SYNM, TNNI2, MCAM, FZD6, NUDT21, DLK1, DDX60, STK17A, PDGFC, VWF, PKIA, PBK, TNNT1, CAVIN2,
PIK3CD, SLN, TNNC2, CD74, ITGB3, EXOC5, RYR1, LMAN1, ZEB1, TTN, GNA13, ARG2, PEG10, TM6SF1, CALCRL, EGR2, GPR183, YIPF5, DEPDC1, AK4, SNAP23, NUBPL, CXCL12, GIMAP4, CDH5,
OCRL, MYL1, CAVIN1, C1orf54, SNCA, HLA-DPA1, SST, ACTA1, SMPX, CD48, MX1, TMOD1, PEA15, AKAP12, PDE8A, CKM, KLF9, LMO2, RTN2, KCTD12, SH2B3, TNNC1, MAGT1, RGS1, CASP10,
ADCY3, TMEM14B, ARMCX1, EPAS1, EGR3, GTPBP8, SOAT1, IFI16, NHS, OSMR, SOX11, SGPP1, OTULINL, CTSC, CLEC2D, SUCLG2, SPRY1, PAK1, F2R, FBN1, TPM3, PIGP, HLA-DRA, RDX, CAMK2N1,
PLP1, TMEM38B, MYOM2, QKI, PPP3CB, TMED2, MXI1, ID1, ATAD2, SHCBP1, CSF2RB, G3BP2, MYL2, CCNA2, PLPBP, ENTPD1, CCR5, RNF144A, LY6H, TAL1, ADGRL4, DNAJC9, USP13, RCN2, TFAP2C,
YIPF6, ERLIN2, AOX1, PIP4K2A, GPR171, ENDOD1, ACTG2, RPS6KA3, STXBP6, PTGER4, RSAD2, TOM1L1, MAD2L1, COL8A1, DMD, ADGRL2, RTN1, SCG5, ANPEP, PRPF4, CCR7, MAMLD1, NDC1, CASP8, RGS10,
IL13RA2, CA3, MAT2B, PDLIM5, KLF5, DONSON, ERC1, SCARB2, MDFIC, SARAF, ATRAID, RPS6KA2, TCEAL9, YME1L1, NR2F2, HSPA13, FRY, SNRPD2, LY96, ABLIM1, ATP2A1, SUPV3L1, TAF9B, MINPP1

Decreased expression (249):
CA12, DSP, MAP7, PERP, KRT6A, GLOD4, TPSAB1, AQP3, SFN, KRT6B, KRT17, KRT14, IPO13, SERPINB5, APOD, KRT5, S100A9, KRT19, AEBP1, AKR1C2, AKR1C1, KDM5D, CST1, AKR1C3, IGFBP5,
DNMT3A, S100A2, NEAT1, POU2AF1, STK26, LTF, CXCL14, FNDC3B, SCGB1D2, ADM, CEL, GJA1, SPRR1B, SCPEP1, AMACR, ABCC5, TRIM29, SPOCK1, FGB, TP63, CTSZ, ENTPD3, E2F2, GPNMB, NFKBIE,
NDRG1, GLUL, GAPDH, CLCN7, COL5A2, SPINK1, SCGB2A2, CCL18, POSTN, YBX3, RAB25, SPRR3, NRN1, DPEP1, NSUN5P1, MZB1, FKBP11, FBLN2, HP, TPD52L1, ITGB4, CTSA, CYB5A, MAPK13, CP,
PLAAT3, KRT16, GPX2, HIP1R, S100A11, NDUFV1, PCDH9, MTCL1, MAGEA3, PIM1, KRT15, IGFBP6, CNOT4, LAMC2, CSTA, S100A8, CTSK, PPL, USP7, STK38, GALNT2, SERPINF1, KIAA0930, ATP1B3, PRAME,
EML3, EIF1AY, SMAD7, ALDH8A1, MREG, AGAP1, TRPM4, PLTP, RRAGC, CST4, EGFL6, PNN, CD79A, RPS4Y1, UPK1B, PNISR, AMDHD2, COMP, VSNL1, RND3, PKP1, BTG1, CYP26B1, CD14, SATB2,
ELF3, SF3B2, FBLN1, MFAP3L, LRFN4, SPRR1A, APOL1, EPS8L2, INHBA, ARPC4, SPINK5, MMP7, FGG, GADD45A, AHNAK2, COCH, FMOD, NPIPA1, CASP2, CTSD, TSPO, PIGZ, SRPK1, FARP1, PKD1P1,
SSH3, LYPD3, CYB5R2, INA, CPSF4, ANKRD11, ANKRD36, PMP22, EIF6, MINK1, CSTB, PTK2B, FOXO4, CDK5RAP3, EFHD1, SWAP70, FGFR3, LOXL1, RIMS3, NCOR2, GPRC5A, CIAO3, CYFIP2, HMGB3, S100A7,
SPATA20, NSUN5, CTPS1, VCAN, TFF3, SNRNP70, CBX1, SPRR2B, YBX1, RSRC2, TMEM45A, COXFA4L2, IGSF3, NOP53, DEPTOR, SERPING1, SERPINB3, MBD2, SDC1, PRODH, RHCG, KRT7, GRK2, CARMIL1, CEACAM5,
CYBA, CPA3, SYNE3, OTUB1, PILRB, NRCAM, MMP12, ENAH, CCL13, TCTN2, LGR5, SLC29A1, LAMB3, INSM1, TLR4, QPCT, GLDC, PCOLCE, BGN, VPS51, PLXND1, CEACAM6, SF3A2, ARID5B, PLPP2,
MID1, TRAF3IP2, PI3, SELENOP, DNAJC2, TULP4, IGF2R, SLPI, PYGB, LSS, ZNF580, ACVR1B, SAFB, CES1, BTF3P11, TNFAIP2, RAB26, MXRA5, EYA2, MEIS1, SKIC2, CYP24A1, GOLIM4, APOL2

Link: https://ncbi.nlm.nih.gov/gene/162540
